# ELOVL4

Organism: Homo sapiens
Source: CM4AI KOLF21J CRISPRi Gene Perturbation Atlas, Harmonizome

Up-regulated genes (246):
ADAMTSL5, CAPN5, CFAP184, GBA1, RPL22, TSKS, PABPC1L2B, RIPK4, TP53INP2, NEK2, CYP2E1, EPHB3, METTL5, CPNE8, GJA4, OR2A42, MSMP, CHCT1, OR1F1, CYP2A6, CNGA1, DXO, FBP2, MAFA, MAP3K6,
C10orf67, EDN1, NOS1AP, UNC93A, CFAP65, CLEC5A, IER5L, C3orf80, ZRANB1, PCDHGB7, NCCRP1, RHCE, DPH1, MYBPC3, PLIN4, KLHL33, LST1, GADL1, AKR1B15, BZW2, ZSWIM3, PCDH8, ORC5, VSIG10L2, TMEM52B,
CMTM1, CLDN22, SLC6A17, NXNL1, PKP1, TEX52, VCX3B, KLHL10, GABRA4, SCNN1D, CRYBA1, ZNF175, VPS13D, TRIM34, TMEM86B, SYNPR, CNTFR, DNAAF1, ZNF471, BTN3A3, ACTA1, DKK1, ZC3H11C, ATL1, PPP1R3C,
ACD, CCDC17, LRRC3, AGGF1, B3GNT3, SLC47A1, INCA1, EOLA1, CCDC160, FANK1, ZNF536, PTGDR, RBM24, ZNHIT3, LEP, EPCIP, CLDN14, NSUN3, ARL14EPL, HSPB2, PCBP3, LY6G6D, GALNT7, IRX1, CIITA,
IP6K3, IL9R, AMY2B, CTAGE15, SIRPB2, VMO1, CPHXL2, FBXL6, LEKR1, GALNT9, LRRD1, MAML3, SLC10A3, COLEC10, SPHK1, MRPL51, CXCR5, SCT, PARVA, ZBTB42, SCRT2, SNX31, RAD21L1, MZT1, ZNF257,
ZNF784, PRB3, LCP1, CCNA1, TMEM215, U2AF1, CRTAC1, VTCN1, CCDC39, PCDHB7, ZNF140, F7, ATP5MC1, PCDHGA3, NCMAP, TOX4, MIXL1, NPFF, GPR139, C1QTNF12, ESAM, GREP1, AHSG, CYGB, POU3F1,
PVRIG, SLC35D3, GPRASP3, KCNJ6, TMEM176A, UPK2, TCEAL8, SNRPN, ANAPC2, CORT, COMMD2, LBHD1, SPAG4, RRP15, FAM135B, TRMU, DLK2, SFTPD, H4C11, BHLHE41, MFSD6L, PRSS55, SKIC8, BACC1, KLHL41,
STKLD1, CYP2B6, TSPAN16, SFT2D2, IDI2, TTLL2, FAM131C, CHRND, KRT23, TMEM255A, DSP, ADAM12, BATF2, TMPRSS12, TRPM1, EXOSC7, OR10A5, SPCS1, PKD2L1, TNFRSF6B, CCDC92, FGF8, TNFRSF1B, ARMC5, CYP46A1,
QPCTL, PF4V1, HTRA4, ARMCX1, ILF2, CCDC63, RGS2, HSPB6, PSMB4, NT5E, CD274, ABLIM2, C1orf162, KRTAP13-4, PROC, DDX4, PCDHB1, SYTL3, FRG2C, SLC4A9, TEX12, LOC122526780, IRX5, RNASE1, TPH1,
GYPB, LAMB4, TRO, PRSS51, LCNL1, DERPC, ANKRD65, OR4D1, GSTM5, RBBP8NL, FBXO33, ANO3, NANOS3, CLCNKB, AP3M1, ASB5, SLC22A13, SLX9, MACIR, IL23A, PLN
